CB-83-SC82_1uM
Homo sapiens, Harmonizome dataset NIBR DRUG-seq U2OS MoA Box Gene Expression Profiles

Dose=1uM (Novartis)

Set type: drug perturbation
Association: gene-drug perturbation associations by differential expression of gene following drug perturbation
Measurement: gene expression by RNA-seq

Increased expression (4):
RPS29, RPL37A, RPS21, RPL39
